Organism: Homo sapiens
Source: Enrichr library LINCS L1000 CRISPR KO Consensus Sigs
Set type: genes differentially expressed after knockdown, knockout, mutation or overexpression of the named gene
Resource: https://maayanlab.cloud/sigcom-lincs/#/Download

Up-regulated or higher (242):
FAM13A, CLK2, CYP2C8, CSAD, MYO5C, TNFAIP6, ITSN2, TNFRSF10B, SCGB1D2, STK32B, VWF, MID1, COL4A3, CDIPT, SLC38A1, SNX1, AEBP1, TMEM176B, PILRB, CYP26B1, ARHGEF7, RAP1GAP2, LONP2, AMIGO2, MGLL,
ALOX5, CPM, ARHGEF10, NOTCH2, CHRDL1, VCAM1, MAF, ORC1, APOD, EHD3, ADGRG2, CTBP2, HNRNPA1, HMGCS1, RBM47, NUMA1, CCL19, OGN, PCM1, FAM193A, SLC6A8, CLU, CEMIP2, KRT7, WDR13,
TTC39A, HMGN3, ARHGAP29, VCL, ANO1, SSBP2, TXLNA, ADGRF5, ADCY9, IRAK1, KRT14, DLC1, PLA1A, MET, PLXNB2, DNAJC12, NFATC3, FGFR1, PCDH17, SPON2, RGS13, NOTCH2NLA, CXCL13, FBLN2, CTBP1,
FIS1, LPCAT1, CCNG2, CAV1, RABEP2, CX3CL1, PLXNA1, BHLHE41, TRIO, SMARCC2, CCL21, SIDT2, SLC20A1, CPS1, AGR2, TCTA, CRISPLD2, COL14A1, ACADVL, IFI27, PIGG, NPY1R, SEMA6A, KANK1, PAN2,
STK26, CLGN, HSPA1A, SETD5, OSBPL10, PNN, MEST, PLAAT3, EPB41L3, VCP, LOXL1, TAP1, TENT4A, DAPK1, KANK2, PPP1R3C, ZBTB20, DCLK1, TSC22D2, OGT, PLIN2, SPG7, BLNK, PAPSS2, DNAJA3,
ARNT2, LUC7L3, RASA4, SAMD4A, RETREG2, LRP10, NCOR2, MARF1, ADIRF, PXDN, FABP4, DDAH1, PLPP1, VEGFA, CXCL11, BAZ2A, ABCC3, NPIPA1, PALLD, RRAGA, COMP, TNS1, LAMP1, WDR45, PNISR,
IRS1, DROSHA, SULT1C2, IGF1, ASPN, CDK5RAP3, PLCB4, NCK2, ZDHHC6, SCUBE2, SCGB2A2, CACNA1D, RHOB, MTUS1, ENPEP, KRT17, DDX3X, USP22, CDKN1A, IGF1R, KMT5B, VAMP1, SLC30A1, TM9SF3, NID1,
RIN2, CPT1A, TGFBI, PRKD2, CD40, HOXC6, DMTF1, ATG4B, IGF2R, AOC3, UBA1, RBM6, QPCT, INSR, MT1M, LAMB2, AQP1, SETBP1, DUSP5, GNA11, LAMA5, STK25, COL16A1, UBR4, PLEKHA5,
G0S2, MTCL1, TNS3, SOX4, TAF1D, CSRP2, HSPB8, ZBTB18, TENT5A, MGRN1, NKTR, PCSK5, MAOB, GAREM1, MAEA, SDC4, TWIST1, BTBD3, AKR1C3, EIF3B, PLCB3, TAX1BP3, NLGN4X, BHMT2, AMOTL2,
ACKR1, LAP3, OFD1, CTSA, CAV2, NFIB, SLC3A1, GUSB, CXCL9, ENPP1, TOX3, RGS5, FAM50A, TSPAN13, GC, PDZK1, SLC24A3

Down-regulated or lower (246):
TLK1, POLE2, RBP1, SELENOF, CAPG, PCLAF, TMEM158, UBE2NL, NOX1, THBS1, CA14, ATP5F1C, CCNA2, SCG2, SLA, IFITM2, RPL26L1, DMBT1, HLA-DQA1, YIPF5, NT5E, TMEM14A, CD48, PSMD10, PADI2,
GSTO1, B3GNT2, S100A10, CCNA1, CHL1, FOXC1, NNAT, EVI2A, FGFBP1, IFITM1, TAGLN3, KCNS1, PRKAR2B, RGCC, TCN1, PLAC8, WFDC2, GUCA2A, SPRR1A, HPCA, RSL1D1, SIVA1, NDUFB5, SLC2A3, SMYD3,
PTX3, CDH3, BAMBI, PTPN7, BSPRY, FCN1, SLPI, NRGN, ICAM3, SRGN, RSL24D1, NUDT21, HS2ST1, METTL9, MAD2L1, BMP4, PRKCQ, PCSK1N, ANGPT1, RCN2, EDEM3, CXCL8, CRABP1, NDFIP1, GFAP,
F12, F2RL1, NDUFAB1, RPS5, SPRR3, MAL, PMP2, ITGAE, NPM1, MRPS16, METRN, WIF1, UBE2E3, CTSG, PCP4, KCTD20, PIGR, CNN2, ARHGAP15, PSRC1, HERPUD1, ACAT2, SVIL, IKBKE, PLAT,
MYL12A, CEMIP, TLK2, KCNN1, NREP, GOLT1B, MAFF, PRB4, DLK1, NAMPT, HTRA1, PLAUR, RTN2, STAR, SLC5A6, CD59, RARRES1, PF4, TSPAN6, HSD11B2, CLCA1, PLK1, APOC2, SULT1B1, CRELD2,
CDCA4, RBFOX1, ARPC3, SV2A, NQO1, KRT13, LGALS1, RGS10, SDHAF3, ANXA1, CMPK1, PI3, CLDN8, B2M, AK5, ADGRE1, ENO2, FAM171A1, POLB, BCL11A, SUMO1, FGF1, PKM, DDN, MUC2,
LSM1, DHRS9, PHACTR1, DCUN1D4, PEG3, FABP7, RGS4, LCN2, COMMD8, MEIS2, FABP5, LTF, STMN2, PDP1, ASH2L, SPTSSA, TMEM123, PTBP3, APLP1, MAP2K6, S100A7, TPX2, F3, CRYL1, CXCL1,
COG7, TPM4, CAMK2N1, CRABP2, RPL35, CALR, ADORA2B, IFITM3, CALB1, SMAGP, CEBPD, GNAO1, PLCB1, GGH, TSPAN32, IDH2, DNAJB9, NR1D2, DCK, FOLR1, CD177, CLCA4, S100A8, CEACAM7, ATP10B,
FCGBP, ASRGL1, TMEM14B, CD2, GYPC, ZG16, MCTP1, BPI, SKP1, DEFA4, ANO3, CLEC2B, MAGT1, SYNGR3, ADM, TUBB2A, PITX1, CNIH1, F2R, SPINK5, SUMO3, SNCA, PIGP, DHRS3, GNA13,
CHP1, AURKB, AKAP8, VBP1, BATF3, TMEM38B, PPBP, VSNL1, PITPNC1, PEX2, CA11, MMP8, BIN2, TRMT2B, MMP12, LYN, LXN, LTBP1, ENC1, FST, S100A9

Gene list: NUTM2A
